Ixazomib_NCI-H460
Homo sapiens, Harmonizome dataset Tahoe Therapeutics Tahoe 100M Perturbation Atlas

Ixazomib perturbation in NCI-H460 cell line (Tahoe Therapeutics)

Set type: drug perturbation
Association: gene-drug perturbation associations by differential expression of gene following drug perturbation
Measurement: gene expression by RNA-seq

Increased expression (100):
- EEF2 (eukaryotic translation elongation factor 2)
- MCL1 (MCL1 apoptosis regulator, BCL2 family member)
- HSP90B1 (heat shock protein 90 beta family member 1)
- PCBP2 (poly(rC) binding protein 2)
- GBE1 (1,4-alpha-glucan branching enzyme 1)
- SLC2A3 (solute carrier family 2 member 3)
- HSP90AA1 (heat shock protein 90 alpha family class A member 1)
- VIM (vimentin)
- GPRC5A (G protein-coupled receptor class C group 5 member A)
- TNFAIP3 (TNF alpha induced protein 3)
- HERC4 (HECT and RLD domain containing E3 ubiquitin protein ligase 4)
- NDRG1 (N-myc downstream regulated 1)
- IGFBP3 (insulin like growth factor binding protein 3)
- P4HB (prolyl 4-hydroxylase subunit beta)
- TPM3 (tropomyosin 3)
- SMOC1 (SPARC related modular calcium binding 1)
- AGAP1 (ArfGAP with GTPase domain, ankyrin repeat and PH domain 1)
- HIVEP2 (HIVEP zinc finger 2)
- DDIT4 (DNA damage inducible transcript 4)
- ESYT2 (extended synaptotagmin 2)
- RPL3 (ribosomal protein L3)
- MSN (moesin)
- EEF1A1 (eukaryotic translation elongation factor 1 alpha 1)
- PKM (pyruvate kinase M1/2)
- EEF1G (eukaryotic translation elongation factor 1 gamma)
- PPP1R15A (protein phosphatase 1 regulatory subunit 15A)
- NCOR2 (nuclear receptor corepressor 2)
- PHLDA1 (pleckstrin homology like domain family A member 1)
- CANX (calnexin)
- P4HA1 (prolyl 4-hydroxylase subunit alpha 1)
- HSP90AB1 (heat shock protein 90 alpha family class B member 1)
- SDK1 (sidekick cell adhesion molecule 1)
- NR4A2 (nuclear receptor subfamily 4 group A member 2)
- FNIP1 (folliculin interacting protein 1)
- PITPNC1 (phosphatidylinositol transfer protein cytoplasmic 1)
- LSAMP (limbic system associated membrane protein)
- BNIP3L (BCL2 interacting protein 3 like)
- HLA-A (major histocompatibility complex, class I, A)
- RAPH1 (Ras association (RalGDS/AF-6) and pleckstrin homology domains 1)
- RPS12 (ribosomal protein S12)
- AUTS2 (activator of transcription and developmental regulator AUTS2)
- PRELID2 (PRELI domain containing 2)
- MACF1 (microtubule actin crosslinking factor 1)
- DENND1A (DENN domain containing 1A)
- RPS27 (ribosomal protein S27)
- AKAP12 (A-kinase anchoring protein 12)
- GPC6 (glypican 6)
- NFE2L1 (NFE2 like bZIP transcription factor 1)
- RAD51B (RAD51 paralog B)
- ERO1A (endoplasmic reticulum oxidoreductase 1 alpha)
- CITED2 (Cbp/p300 interacting transactivator with ED-rich tail 2)
- RPS2 (ribosomal protein S2)
- FTH1 (ferritin heavy chain 1)
- RPS6 (ribosomal protein S6)
- KMT2E (lysine methyltransferase 2E (inactive))
- LDHA (lactate dehydrogenase A)
- CREB3L2 (cAMP responsive element binding protein 3 like 2)
- RPL37 (ribosomal protein L37)
- APLP2 (amyloid beta precursor like protein 2)
- ZMIZ1 (zinc finger MIZ-type containing 1)
- PDIA3 (protein disulfide isomerase family A member 3)
- TNIP1 (TNFAIP3 interacting protein 1)
- NBEAL1 (neurobeachin like 1)
- SOX9 (SRY-box transcription factor 9)
- ENO1 (enolase 1)
- LAMA5 (laminin subunit alpha 5)
- UBC (ubiquitin C)
- FLNA (filamin A)
- ENO2 (enolase 2)
- POTEF (POTE ankyrin domain family member F)
- MAFK (MAF bZIP transcription factor K)
- RPS8 (ribosomal protein S8)
- HNRNPA1 (heterogeneous nuclear ribonucleoprotein A1)
- MTR (5-methyltetrahydrofolate-homocysteine methyltransferase)
- NFAT5 (nuclear factor of activated T cells 5)
- PDIA6 (protein disulfide isomerase family A member 6)
- VEGFA (vascular endothelial growth factor A)
- EZR (ezrin)
- PTEN (phosphatase and tensin homolog)
- NRXN3 (neurexin 3)
- OGDH (oxoglutarate dehydrogenase)
- NIPA1 (NIPA magnesium transporter 1)
- TENM2 (teneurin transmembrane protein 2)
- RPS4X (ribosomal protein S4 X-linked)
- CHL1 (cell adhesion molecule L1 like)
- IMMP2L (inner mitochondrial membrane peptidase subunit 2)
- CTIF (cap binding complex dependent translation initiation factor)
- FAM13A (family with sequence similarity 13 member A)
- RSAD2 (radical S-adenosyl methionine domain containing 2)
- FAM107B (family with sequence similarity 107 member B)
- RPS11 (ribosomal protein S11)
- HYOU1 (hypoxia up-regulated 1)
- KDM4C (lysine demethylase 4C)
- CALR (calreticulin)
- DTNA (dystrobrevin alpha)
- CAMTA1 (calmodulin binding transcription activator 1)
- PTPRM (protein tyrosine phosphatase receptor type M)
- RABGEF1 (RAB guanine nucleotide exchange factor 1)
- HDGF (heparin binding growth factor)
- XYLT1 (xylosyltransferase 1)

Decreased expression (100):
- PDE4D (phosphodiesterase 4D)
- CDH11 (cadherin 11)
- CYP1B1 (cytochrome P450 family 1 subfamily B member 1)
- GDA (guanine deaminase)
- NAMPT (nicotinamide phosphoribosyltransferase)
- SMYD3 (SET and MYND domain containing 3)
- PDE10A (phosphodiesterase 10A)
- TXNRD1 (thioredoxin reductase 1)
- ASPH (aspartate beta-hydroxylase)
- SLC7A11 (solute carrier family 7 member 11)
- CD55 (CD55 molecule (Cromer blood group))
- HSPA5 (heat shock protein family A (Hsp70) member 5)
- TFPI2 (tissue factor pathway inhibitor 2)
- EFNA5 (ephrin A5)
- SPOCK1 (SPARC (osteonectin), cwcv and kazal like domains proteoglycan 1)
- PLCB1 (phospholipase C beta 1)
- COL5A2 (collagen type V alpha 2 chain)
- TM4SF1 (transmembrane 4 L six family member 1)
- NALF1 (NALCN channel auxiliary factor 1)
- KYNU (kynureninase)
- NEK7 (NIMA related kinase 7)
- SEMA3A (semaphorin 3A)
- PCBP3 (poly(rC) binding protein 3)
- NCOA7 (nuclear receptor coactivator 7)
- TNPO1 (transportin 1)
- NPAS2 (neuronal PAS domain protein 2)
- SLC7A2 (solute carrier family 7 member 2)
- TRIO (trio Rho guanine nucleotide exchange factor)
- NRCAM (neuronal cell adhesion molecule)
- MDM2 (MDM2 proto-oncogene)
- CXCL8 (C-X-C motif chemokine ligand 8)
- PM20D1 (peptidase M20 domain containing 1)
- COL8A1 (collagen type VIII alpha 1 chain)
- P3H2 (prolyl 3-hydroxylase 2)
- SAMD4A (sterile alpha motif domain containing 4A)
- TMSB10 (thymosin beta 10)
- RBM39 (RNA binding motif protein 39)
- CTSC (cathepsin C)
- GAPDH (glyceraldehyde-3-phosphate dehydrogenase)
- RASSF8 (Ras association domain family member 8)
- ENAH (ENAH actin regulator)
- ABCC2 (ATP binding cassette subfamily C member 2)
- GNAS (GNAS complex locus)
- PSD3 (pleckstrin and Sec7 domain containing 3)
- RBMS3 (RNA binding motif single stranded interacting protein 3)
- PLEKHA5 (pleckstrin homology domain containing A5)
- PBX1 (PBX homeobox 1)
- FN1 (fibronectin 1)
- SLC39A8 (solute carrier family 39 member 8)
- PDE3A (phosphodiesterase 3A)
- OSMR (oncostatin M receptor)
- NUCKS1 (nuclear casein kinase and cyclin dependent kinase substrate 1)
- ATAD1 (ATPase family AAA domain containing 1)
- FTL (ferritin light chain)
- PDE1A (phosphodiesterase 1A)
- SERPINE2 (serpin family E member 2)
- PALLD (palladin, cytoskeletal associated protein)
- ANK3 (ankyrin 3)
- PHF20 (PHD finger protein 20)
- RTN1 (reticulon 1)
- EVA1C (eva-1 homolog C)
- OGA (O-GlcNAcase)
- ACTG1 (actin gamma 1)
- COL4A5 (collagen type IV alpha 5 chain)
- NFE2L2 (NFE2 like bZIP transcription factor 2)
- SLC25A5 (solute carrier family 25 member 5)
- AOPEP (aminopeptidase O (putative))
- NTN4 (netrin 4)
- MYOF (myoferlin)
- STXBP5 (syntaxin binding protein 5)
- TFPI (tissue factor pathway inhibitor)
- PTGR1 (prostaglandin reductase 1)
- NT5C2 (5'-nucleotidase, cytosolic II)
- PRKD3 (protein kinase D3)
- VCL (vinculin)
- ANTXR1 (ANTXR cell adhesion molecule 1)
- ASPM (assembly factor for spindle microtubules)
- ELL2 (elongation factor for RNA polymerase II 2)
- SRGN (serglycin)
- HNRNPH1 (heterogeneous nuclear ribonucleoprotein H1)
- PHLDB2 (pleckstrin homology like domain family B member 2)
- BMERB1 (bMERB domain containing 1)
- CHML (CHM like Rab escort protein)
- RPH3AL (rabphilin 3A like (without C2 domains))
- PDE7B (phosphodiesterase 7B)
- TOP2A (DNA topoisomerase II alpha)
- FRMD4B (FERM domain containing 4B)
- SLC25A37 (solute carrier family 25 member 37)
- WSB1 (WD repeat and SOCS box containing 1)
- MKI67 (marker of proliferation Ki-67)
- GREM2 (gremlin 2, DAN family BMP antagonist)
- ARL6IP1 (ARL6 interacting reticulophagy regulator 1)
- NF1 (neurofibromin 1)
- IGF1R (insulin like growth factor 1 receptor)
- CDC42BPA (CDC42 binding protein kinase alpha)
- CSGALNACT1 (chondroitin sulfate N-acetylgalactosaminyltransferase 1)
- KIAA0825 (KIAA0825)
- AKR1C2 (aldo-keto reductase family 1 member C2)
- RPS24 (ribosomal protein S24)
- WWTR1 (WW domain containing transcription regulator 1)
